Organism: Mus musculus
Source: Enrichr library Ligand Perturbations from GEO
Set type: genes differentially expressed after treatment with a ligand
Resource: http://www.ncbi.nlm.nih.gov/geo/

Up-regulated or higher (383):
Erg28, Pgcka1, Fmc1, Cfap298, Rab5if, Pclaf, 3000002C10Rik, Acta1, Acta2, Actc1, Actg1, Actg2, Actr3, Ahsa1, Akr1b8, Aldoa, Alyref, Anp32b, Anpep, Anxa1, Anxa2, Ap1s1, Arpc1b, Atp1a1, Atp5f1a,
Atp5f1b, Atp5f1c, Atp5f1e, Atp5mc1, Atp5mc2, Atp5mc3, Atp5me, Atp5mf, Atp5mk, Atp5pd, Atp5pf, Atp5po, Aurkaip1, Bcat1, Bcl2l15, Birc5, Bspry, Bst2, C1qbp, Cacybp, Calm2, Calr, Cbr2, Ccnb2, Cct2,
Cct5, Cct7, Cd24a, Cd63, Cdc20, Cdc37, Cfb, Chchd1, Chchd2, Cisd1, Ckap4, Ckb, Ckmt1, Cks1b, Clca1, Cldn7, Clic1, Clu, Cnih1, Cnn1, Coa3, Col1a1, Col1a2, Col3a1, Col6a1,
Col6a4, Cops6, Cox14, Cox4i1, Cox5a, Cox5b, Cox6a1, Cox6c, Cox7a2, Cox7b, Cox8a, Coxfa4, Creld2, Crip1, Cs, Cyc1, Cycs, Mydgf, Dbi, Dctpp1, Ddost, Ddx39a, Dhcr24, Dio2, Dnajb11,
Dnajc15, Dnajc19, Dynll1, Ebp, Edf1, Eef1g, Eif3b, Eif3l, Eif4h, Eif5a, Elob, Elof1, Erh, Erp29, Etfb, Ezr, Fbl, Fkbp10, Fkbp2, Flna, G6pdx, Gale, Galnt12, Gcat, Glrx3,
Gm13777, Gmnn, Gng5, Golm1, Gps1, Gpx1, Grb7, Grn, Gsto1, Gstp1, Gtf2f1, H2ac1, H2ac20, H2aj, H2ax, H2az1, H3f3a, Hba-a1, Hba-a2, Hbb-bt, Hddc2, Hint1, H2ac10, Hmga1, Hmgb1-rs17,
Hmgb2, Hmgn1, Hmgn2, Hnrnpa3, Hnrnpab, Hnrnpf, Hnrnpm, Hsp90aa1, Hsp90ab1, Hsp90b1, Hspa5, Hspa8, Hspd1, Hspe1, Htra1, Ifitm3, Incenp, Klf4, Krt14, Krt15, Krt18, Krt19, Krt5, Krt7, Krt8,
Krtap4-6, Ldha, Ldlr, Lgals1, Lmna, Lsm4, Lsr, Ltf, Lum, Magoh, Mal2, Manf, Mcm5, Mcm6, Mdh2, Mif, Morf4l2, Mrfap1, Mrpl12, Mrpl14, Mrpl20, Mrpl28, Mrpl33, Mrps16, Mrps28,
Msmo1, Muc20, Myl6, Myl9, Mylk, Naa38, Ndufa1, Ndufa12, Ndufa13, Ndufa5, Ndufa9, Ndufb10, Ndufb11, Ndufb2, Ndufb4, Ndufb6, Ndufb7, Ndufb8, Ndufb9, Ndufc2, Ndufs5, Ndufs6, Ndufv1, Nenf, Ngfr,
Nhp2, Nme1, Nme2, Npm1, Ca2, Nucleolin, Nudc, Oaz1, Odc1, Ostc, P4hb, Padi1, Paox, Park7, Pcbp1, Pcna, Pcolce, Pcp4, Pdap1, Pdia3, Pdia6, Pepd, Perp, Pgam1, Pgk1,
Phb2, Gpi1, Plp2, Polr2l, Pomp, Ppa1, Ppib, Ppp1ca, Ppp1r14b, Prdx2, Prmt1, Prxl2a, Psma1, Psma2, Psma5, Psma6, Psma7, Psmb3, Psmb4, Psmb5, Psmb6, Psmd3, Pycard, Pycr2, Raly,
Ramp3, Ran, Ranbp1, Rangrf, Rasl2-9, Rbbp7, Rbm14, Rbm3, Rcc2, Rcn3, Rhoc, Rnaseh2c, Rnaset2b, Rnf128, Rnpep, Romo1, Rpl15, Rpl22l1, Rpl27, Rpl28, Rpl35, Rpl36al, Rpl41, Rplp0, Rpn1,
Rpn2, Rps11, Rps2, Rps26, Rps27l, Rpsa, S100a10, S100a6, Sdhb, Sdhd, Sec61a1, Sec61b, Sec61g, Selenof, Sem1, Serf2, Serpinh1, Sh3bgrl3, Slc25a4, Slc25a5, Slc35b1, Slc39a4, Slc39a7, Smdt1, Snrpc,
Snrpf, Snrpg, Sod2, Sparc, Spcs1, Spcs2, Sprr2f, Srebf1, Srm, Ssr4, Ssrp1, Suclg1, Sumo1, Surf4, Swi5, Tagln, Tagln2, Taldo1, Tbcb, Tceal9, Thyn1, Timm13, Tkt, Tmed10, Tmed3,
Tmed9, Tmsb4x, Tnni2, Tpi1, Tpm2, Tpm4, Tspan1, Tuba1a, Tuba1b, Tuba1c, Tubb5, Tubb2a, Tubb6, Tufm, Txn1, Txndc17, Txnrd1, Ubl4a, Ufc1, Uqcc2, Uqcr10, Uqcr11, Uqcrb, Uqcrc1, Uqcrc2,
Uqcrq, Urah, Vdac1, Vdac3, Vkorc1, Wdr1, Wfdc2, Ybx1

Down-regulated or lower (217):
Abhd4, Acbd4, Akap12, Alb, Apoe, Aqp1, Arhgef25, Bdh2, Brd2, Btg1, Grcc10, C1s1, C3, Cavin2, Ccdc80, Ccdc85b, CCL21C, Ccn2, Cd74, Cd83, Cdkn1c, Cfd, Cfh, Chchd10, Cirbp,
Clasrp, Cldn5, Cnppd1, Cox7a2l, Cpe, Crybg3, Csf2ra, Cst3, Ctdsp2, Ctsl, Ctss, Cxcl12, D10Bwg1070e, Dazap2, Dbp, Dcn, Ddx17, Ddx5, Dusp26, Echdc2, Eef1a1, Efemp1, Eif3h, Eif4a2, Erdr1x,
Fabp4, Fau, Fbln1, Fbxo32, Fermt2, Fhl1, Fth1, Fxyd6, Gabarapl1, Galnt15, Gas5, Gbp2, Gm6607, Gsn, Gstm1, Gstm3, H2-Ab1, H2-D1, H2-Eb1, H2-K1, H2-Q10, H2-Q2, H2-Q4, H2-Q5, H2-Q7,
H2-T23, H2az2, H3f3b, Haus4, Hdac5, Htra3, Ifitm1, Igfbp6, Igtp, Iigp1, Il6st, Inmt, Irf2bp2, Irgm2, Itgb5, Itm2b, Itm2c, Kcnj8, Klf10, Laptm4a, Ldhb, Lims2, Ltbp4, Luc7l3, Lyz1,
Lyz2, Lzts2, Maf1, Malat1, Map1lc3b, Mapk8ip3, Matn2, Meis2, Mfge8, Mgp, Mgrn1, Mmp11, mt-Co2, Mt2, MARC2, Nbl1, Ndrg1, Ndrg2, Neat1, Nisch, Numa1, Pacsin3, Pagr1a, Palld, Pamr1,
Pbxip1, Pcmtd1, Pdxk, Pdzrn3, Penk, Plekho1, Plekhs1, Plpp3, Ppp3ca, Prelp, Prmt2, Prnp, Psap, Ptprz1, Pttg1, Pura, Rabac1, Rack1, Rarres2, Rbm5, Rdm1, Rgma, Rgs2, Rin2, Rpl11,
Rpl12, Rpl13, Rpl17, Rpl18a, Rpl19, Rpl22, Rpl23, Rpl23a, Rpl26, Rpl30, Rpl34, Rpl37a, Rpl38, Rpl5, Rpl7, Rpl9, Rplp1, Rplp2, Rps12, Rps14, Rps16, Rps19, Rps20, Rps21, Rps23,
Rps24, Rps27, Rps27a, Rps28, Rps29, Rps3, Rps3a1, Rps4x, Rps5, Rps7, Rspo1, Rsrp1, Selenbp1, Selenbp2, Selenop, Serinc1, Serinc3, Serping1, Sfrp2, Slc6a6, Snrnp70, Son, Sparcl1, Sprr2a1, Sqstm1,
Sun2, Tbx3, Tgfbi, Timp2, Timp3, Tmem158, Tmem50a, Tpt1, Tspan4, Txnip, Uba52, Ubb, Use1, Zbtb4, Zc3h11a, Zfp36l1, Zyx

Gene set: 17beta-estradiol_mouse_uterus_GSE38800_ligand:120
Study: GSE38800
